BRD-K34632780
Homo sapiens, Harmonizome dataset LINCS L1000 CMAP Chemical Perturbation Consensus Signatures

Set type: small molecule perturbation
Association: gene-small molecule associations by differential expression of gene following small molecule perturbation
Measurement: gene expression by L1000 assay

Increased expression (190):
ARHGEF5, CDH5, THSD7A, SEMA3G, NFIB, MID1, ARHGEF3, NCALD, SOWAHC, MOCS1, FMR1, MTUS1, ASAP1, PTCH1, LIMS1, GOLPH3, ABCB4, ERC2, ADGRG1, F2R, CYP3A5, LPP, CNOT6, BAZ2B, ITIH5,
HELZ, ZFHX3, TIE1, FOXN3, FLVCR2, CFI, RCBTB1, PPARD, ABCG1, MGLL, PHACTR4, MAGEA1, CDC42BPB, TRIM9, ZNF354A, HLA-DPA1, MFNG, PDZD2, TERF1, SHMT1, NUP62, APBB3, P2RX4, RAMP3, CEP112,
ARAP3, SEPTIN10, SLCO2B1, SERPINA6, CARD10, MATN2, APOLD1, PLXNC1, TRIM62, KIAA0040, FCN3, MAGI1, SIN3B, RMND1, GGT5, MUC5B, SERPINA5, ITGA9, ANK3, RUNX1T1, SPSB1, COL1A1, GARRE1, LINC00667, PTPN3,
PDE3B, AVIL, RXYLT1, CALCRL, S1PR1, UNC45A, LPAR6, ZNF706, EPS8, SEMA3C, UTRN, CALHM2, CLOCK, TPD52, MAPK13, ARF6, KHDRBS3, ATR, RBM34, ERBB3, PLCB4, SOS1, CORO2A, RPS6KA1, DOCK4,
RNF39, SUPT3H, SERPINF2, PELI2, NOL8, TMEM176B, SDS, ATXN1, GUCY1A2, SERINC5, MAP3K9, CH25H, EPB41L2, FTO, PPT2, IRS1, SPON2, ZNF550, SLC26A2, TMEFF1, CXADR, CTAGE9, TCIM, MAGEA12, KCNMB3,
EMC2, CYP4F2, ALDH7A1, GABRE, HSP90B2P, MACF1, OGDHL, SOX18, CARHSP1, LEF1, TMEM74B, KDR, OSMR, GOLGA2P5, ITGB5, SEZ6L2, EEA1, FN1, GAREM1, RGCC, RUFY2, ZNF551, FRMD4A, NID1, LCAT,
STXBP5L, PTGER4, STK25, ABCC3, EDN1, ZNF217, EPB41L3, ZNF419, ANGPTL2, LAMA2, CARMIL1, IVD, RAB17, EXPH5, ACSF2, APLNR, LYPLA1, BTG1, NEDD4L, SOX4, SLC6A4, SYNJ2BP, TCF7, INHBB, ARID1A,
CACNA1D, KCNK1, CRYBG3, JADE3, BDH1, CHST7, LDB2, CYP2C18, MMD, CBR1, PTBP2, SCNN1A, GID4, LAMA3, FLT1

Decreased expression (254):
ATP2C1, BECN1, C11orf21, PRUNE1, RAB27A, CDC25A, LPAR2, CAPN1, VEGFC, VAV1, HAS2, PADI4, S100A8, EFHC2, BST1, SLC15A2, VPS33B, PPP3CB, CSTA, CTSG, IGSF1, TIMM22, P4HA1, ABI3BP, IAPP,
PSMB4, SNRNP25, CTRC, ADNP2, MNX1, PDE1B, BARX1, ADCY8, SMARCD3, LIPF, PPP6R3, MS4A3, USP39, GUCY2D, SIDT1, MYL1, PTTG3P, UBE2Q1, GP1BA, H2AX, NUP133, GALNT3, OGFOD2, ADGRG3, UBE2C,
FIRRM, MYOD1, AZU1, ASH2L, LTF, CELA2A, RHAG, ATP4B, HAX1, FAU, PRRX2, TIMM50, NME8, MPO, TEX30, CELA2B, RTN3, SCNM1, OTUD7B, ANKRD1, CNOT9, RABGAP1L, LTBP1, TSPOAP1, LCN2,
SLC26A4, MYL7, CABP2, PSMA7, WTAP, KLF1, FGF17, MYH6, PPP4R2, SCN4A, RNASEL, S100A9, RSPH14, ADRB3, SRF, CLCN1, RAF1, KCNA5, CCT4, FLAD1, VIPR2, EHD1, B4GALT3, ALG6, BIK,
BTC, UROD, GSAP, GAST, SERPINB2, WRN, NAA50, ZNF253, MAP2K5, RANBP1, PSRC1, TARDBP, BIN2, BNIP3, CXCL2, MED27, PPP1R2C, ATP13A3, IL3RA, NIT1, USP21, HMBS, FEN1, RESF1, KEL,
SLC11A2, RNASEH2B, RRAGA, MMP1, NPLOC4, CYB5R1, B4GALT1, TRAK2, PYY, DSCAM, RAD52, PRSS1, CELA3A, E2F6, ASMT, RECQL4, PDX1, PDS5B, PRKAA2, CTRB2, FST, MOK, SMPX, H2BC3, STYK1,
ACTR5, CD68, CLK3, CASC3, MKRN2, FAM117A, BCL11A, MTREX, C1orf159, IFT46, TEX11, AOC4P, CEACAM8, UCP1, ANKMY2, LRRC15, PARD6B, CTNNBIP1, EIF4G3, HMGN1, SOX11, MRPL49, FXYD6, CCDC81, ARL2,
CD33, GRWD1, CAB39L, CLTCL1, TCL1A, SHQ1, LGALS8, RNASE3, SELL, PACRG, HMGXB4, ARHGAP22, PHF21A, UBAC1, MAK16, HSPA14, SATB1, ABRAXAS2, CRACDL, GNA12, RSBN1, EIF2B1, PPP3R1, TMEM121, CRHR1,
PUS7L, PRTN3, HBD, MCM10, H1-2, H2AC14, PSMD4, GCNT1, HDAC2, M6PR, QSOX1, TOR1AIP1, POP4, LGALS2, CPAP, NENF, ZNF93, LMO7, HTR6, GRK6, ASB6, AHSP, PSTPIP2, UBA52, AK1,
CNNM1, AMPD1, CD83, ATXN10, SFI1, NTN3, CPA1, CCDC33, TAF5, KDELR2, BMERB1, LOC100130331, BLVRB, PKMYT1, GYPA, PI15, GAL, OSM, MRGBP, XK, SLCO4C1, PSME4, CARS2, GBX1, LDAF1,
SLC25A14, BSPRY, PRKAR2B, RASGRP2
